Gene set: Asciminib_NCI-H596
Species: Homo sapiens
Database: Harmonizome dataset Tahoe Therapeutics Tahoe 100M Perturbation Atlas
Description: Asciminib perturbation in NCI-H596 cell line (Tahoe Therapeutics)
Set type: drug perturbation
Association: gene-drug perturbation associations by differential expression of gene following drug perturbation
Measurement: gene expression by RNA-seq

Increased expression (100):
HSP90AA1, SPAG9, TPT1, MT2A, SERPINE1, NEK7, VIM, MAP4K4, KDM3A, NR6A1, TENT5A, PKM, FN1, PPFIBP1, STK39, COPA, SCFD1, UBR5, SEPTIN7, NAMPT, UBE2E1, RUNX1, RPL12, ANO6, PGK1,
BHLHE40, VPS13B, NUCKS1, MEIS2, ZNF518A, RAB3GAP1, MLXIP, ZNF292, PAN3, SH3PXD2A, FNDC3B, PCCA, CD44, EMP1, NAP1L1, MACF1, ATP13A3, TNKS, HIVEP2, GLS2, YWHAZ, KTN1, HSP90AB1, RPS6, GOLGA4,
RPS12, BIRC6, ARID4B, TSC22D2, TMSB10, H3-3B, ELL2, BABAM2, TAX1BP1, ERO1A, MYOF, ANKRD12, USP34, KMT2E, SND1, SRPK2, FHIT, NALF1, HNRNPA1, DCBLD2, EIF1, FMNL2, GPHN, EXT1, MYCBP2,
WDR45B, TBL1XR1, FTL, PTK2, VCL, TRIO, TJP1, GBE1, MKLN1, GAPDH, LAMB3, FBXO11, CRIM1, RPL37A, RPL35A, SMYD3, SRGAP1, MYO1E, KANSL1, RAB1A, ENO1, SRSF11, AKAP13, RPLP1, ATP2B1

Decreased expression (100):
- EFNA5 (ephrin A5)
- NKD1 (NKD inhibitor of Wnt signaling pathway 1)
- VMP1 (vacuole membrane protein 1)
- RORA (RAR related orphan receptor A)
- IMMP2L (inner mitochondrial membrane peptidase subunit 2)
- PDE4D (phosphodiesterase 4D)
- ASPH (aspartate beta-hydroxylase)
- PDE10A (phosphodiesterase 10A)
- PLCB1 (phospholipase C beta 1)
- PSD3 (pleckstrin and Sec7 domain containing 3)
- CD55 (CD55 molecule (Cromer blood group))
- ROBO2 (roundabout guidance receptor 2)
- ZBTB20 (zinc finger and BTB domain containing 20)
- KMT2C (lysine methyltransferase 2C)
- PTPRN2 (protein tyrosine phosphatase receptor type N2)
- HNRNPC (heterogeneous nuclear ribonucleoprotein C)
- IGFBP3 (insulin like growth factor binding protein 3)
- PITPNC1 (phosphatidylinositol transfer protein cytoplasmic 1)
- RAD51B (RAD51 paralog B)
- DTNA (dystrobrevin alpha)
- PHLDA1 (pleckstrin homology like domain family A member 1)
- NPAS2 (neuronal PAS domain protein 2)
- HSP90B1 (heat shock protein 90 beta family member 1)
- SGIP1 (SH3GL interacting endocytic adaptor 1)
- SLC38A2 (solute carrier family 38 member 2)
- NCOR1 (nuclear receptor corepressor 1)
- NUFIP2 (nuclear FMR1 interacting protein 2)
- PCBP3 (poly(rC) binding protein 3)
- PARD3 (par-3 family cell polarity regulator)
- ROBO1 (roundabout guidance receptor 1)
- STAG2 (STAG2 cohesin complex component)
- CDH13 (cadherin 13)
- PRRC2B (proline rich coiled-coil 2B)
- FTH1 (ferritin heavy chain 1)
- ARIH1 (ariadne RBR E3 ubiquitin protein ligase 1)
- PTPRM (protein tyrosine phosphatase receptor type M)
- GRIK1 (glutamate ionotropic receptor kainate type subunit 1)
- HUWE1 (HECT, UBA and WWE domain containing E3 ubiquitin protein ligase 1)
- MBNL2 (muscleblind like splicing regulator 2)
- SEMA3A (semaphorin 3A)
- FNDC3A (fibronectin type III domain containing 3A)
- PABPC1 (poly(A) binding protein cytoplasmic 1)
- NSMCE2 (NSE2 SUMO ligase component of SMC5/6 complex)
- HSPA5 (heat shock protein family A (Hsp70) member 5)
- PRKCA (protein kinase C alpha)
- NHSL1 (NHS like 1)
- ASH1L (ASH1 like histone lysine methyltransferase)
- LIMCH1 (LIM and calponin homology domains 1)
- GMDS (GDP-mannose 4,6-dehydratase)
- ANKRD17 (ankyrin repeat domain 17)
- MATR3 (matrin 3)
- NF1 (neurofibromin 1)
- ATXN1 (ataxin 1)
- SETD5 (SET domain containing 5)
- CSNK1A1 (casein kinase 1 alpha 1)
- GPC6 (glypican 6)
- ADAMTS6 (ADAM metallopeptidase with thrombospondin type 1 motif 6)
- GLG1 (golgi glycoprotein 1)
- PDLIM5 (PDZ and LIM domain 5)
- USP15 (ubiquitin specific peptidase 15)
- NFAT5 (nuclear factor of activated T cells 5)
- LRBA (LPS responsive beige-like anchor protein)
- DST (dystonin)
- ERRFI1 (ERBB receptor feedback inhibitor 1)
- BPTF (bromodomain PHD finger transcription factor)
- ACTG1 (actin gamma 1)
- MMAB (metabolism of cobalamin associated B)
- NAV2 (neuron navigator 2)
- AGAP1 (ArfGAP with GTPase domain, ankyrin repeat and PH domain 1)
- ANKRD11 (ankyrin repeat domain 11)
- DSCAM (DS cell adhesion molecule)
- MEF2A (myocyte enhancer factor 2A)
- MED13L (mediator complex subunit 13L)
- MAML2 (mastermind like transcriptional coactivator 2)
- HELZ (helicase with zinc finger)
- UBA6 (ubiquitin like modifier activating enzyme 6)
- MCL1 (MCL1 apoptosis regulator, BCL2 family member)
- EGFR (epidermal growth factor receptor)
- EEF2 (eukaryotic translation elongation factor 2)
- GRB10 (growth factor receptor bound protein 10)
- RBM25 (RNA binding motif protein 25)
- TOP1 (DNA topoisomerase I)
- IRF2BP2 (interferon regulatory factor 2 binding protein 2)
- TTC3 (tetratricopeptide repeat domain 3)
- IGF1R (insulin like growth factor 1 receptor)
- FAM13A (family with sequence similarity 13 member A)
- ADARB2 (adenosine deaminase RNA specific B2 (inactive))
- RPS8 (ribosomal protein S8)
- FBXW7 (F-box and WD repeat domain containing 7)
- TBC1D22A (TBC1 domain family member 22A)
- FNBP1L (formin binding protein 1 like)
- PRELID2 (PRELI domain containing 2)
- INTS6 (integrator complex subunit 6)
- SBF2 (SET binding factor 2)
- EPB41L3 (erythrocyte membrane protein band 4.1 like 3)
- IGF2BP2 (insulin like growth factor 2 mRNA binding protein 2)
- RABGEF1 (RAB guanine nucleotide exchange factor 1)
- PTMA (prothymosin alpha)
- RAB7A (RAB7A, member RAS oncogene family)
- CANX (calnexin)
